IARS2
Homo sapiens, CM4AI KOLF21J CRISPRi Gene Perturbation Atlas, Harmonizome

Up-regulated genes (297):
ABCB5, ABCC2, ABCD1, ABHD4, ABLIM3, ACRBP, ACSBG2, ACSS3, ADAMTS15, ADRA2A, AGPAT2, AJM1, ALDH1A3, ALG9, ANGPTL7, ANKFN1, ARHGAP10, ARHGEF37, ARL14EPL, ATAD3C, ATG16L2, ATP5MGL, ATP6V1G1, ATP6V1G2, ATP7A,
ATXN2L, ATXN7L3B, AZIN2, AZU1, B3GNT8, B4GALT2, BEST1, BHLHA9, BIK, BTLA, C17orf78, C1orf53, C1QL2, C1QTNF7, C22orf42, C8G, CA4, CACNG5, CACNG6, CALCA, CAPN3, CATSPER4, CATSPERD, CCDC194, CCDC74B,
CD69, CD80, CDK3, CELF6, CERKL, CHPF2, CHRNA3, CINP, CIRSR, CLEC4C, CLVS2, CMTM7, COMMD4, COMMD9, COPZ2, CORIN, COX5B, CRYGS, CSGALNACT1, CTTNBP2, CXCL14, CYP2W1, CYP4X1, CYP4Z1, DCDC2B,
DDIT4L, DGAT2L6, DHPS, DLX3, DNAAF19, DRP2, DSC3, DUSP10, EBF1, EBF4, EIF1AX, ELF3, ENDOD1, ENOX2, ENPP5, ENTPD2, EPHA5, EPN3, EPSTI1, ETFBKMT, FABP3, FAM153A, FAM209A, FANCA, FASTKD3,
FGF22, FOXA2, FRK, FSHR, FYB1, GABRB2, GCNT1, GDF3, GHDC, GJB1, GLDN, GLRA2, GLT1D1, GLUD2, GPD1L, GPRASP2, GPRC5B, GPRC6A, GPSM3, GRIN3B, GRK7, GSDMA, GSTT2, HAPSTR2, HAVCR1,
HBQ1, HIGD1B, HMGB1, HPX, HSD11B1, ICAM1, IDNK, IER5L, IFNGR1, IFT70A, IFT70B, IGSF22, IGSF23, IL19, IL1A, IL40, ING2, INHA, IQCJ, IRF8, IRX3, ITGAM, ITPKA, JPH2, KCNA3,
KCNF1, KCNH1, KIF25, KIF4A, LCN15, LDHC, LHX1, LINC02798, LOC124902436, LOC124906010, LRRC10B, LRRN4, LYSMD1, MED15, MRPL33, MRPS26, MST1, MYH2, NATD1, NBPF14, NEK6, NGFR, NHP2, NLRP7, NOS1,
NOS3, NOX3, NPB, NPIPB6, NSG2, NUDT18, NWD1, NXNL1, OCSTAMP, OLFML3, OR11A1, OR14A16, OR2H2, OR5V1, OXTR, PANX2, PCDHB12, PCDHB4, PCDHB6, PCDHGA11, PCP4L1, PDE6A, PGAM4, PJVK, PKN1,
PKP1, PLEK2, POU2F3, PPP1R17, PPP1R1B, PPP1R3C, PRB2, PRB4, PROC, PRPH2, PSPN, PTGER4, PTP4A2, PTPRQ, PVALB, PXT1, RAI2, RASD2, RBM44, RELN, REXO1, RGS11, RHCG, RHOJ, RNPEPL1,
RTL8B, RUFY4, S1PR1, SBSN, SCN4B, SCT, SEMA3F, SEMG1, SERPINB4, SGCG, SIRPB1, SIX6, SLC16A6, SLC22A31, SLC25A45, SLC26A3, SLC26A7, SLC2A3, SLC5A5, SLC7A4, SLITRK5, SMIM41, SMIM43, SMOC1, SPINK13,
SPMIP2, SPMIP4, STX19, SUB1, TCIRG1, TDO2, TEFM, TENT5C, TEX12, THEM6, TLDC2, TM6SF1, TMIE, TMPRSS11E, TMPRSS5, TNFSF4, TRIM14, TRPC3, TSC22D4, TUBA3D, TUBB4B, TUBD1, TXLNB, TYMS, VILL,
VPS37D, WDR31, WFDC8, XIRP2, ZBTB16, ZC2HC1B, ZCCHC18, ZFAND6, ZNF100, ZNF221, ZNF230, ZNF257, ZNF280B, ZNF32, ZNF354C, ZNF398, ZNF446, ZNF497, ZNF540, ZNF578, ZNF792, ZNF90
